Organism: Mus musculus
Source: Enrichr library HDSigDB Mouse 2021
Set type: gene signatures collected for Huntington's disease research
Resource: https://www.hdinhd.org/

Genes (527):
Rps3, Gcsh, Slirp, Zfas1, Mrpl40, Mrpl41, Rnf181, Tm2d3, Creg1, Snrpa1, Sec61a2, Tubb2a, Vhl, Poldip2, Ndufc2, Rpl22l1, Odc1, Iftap, Iscu, Slc7a6os, Csnk2b, Tmem41b, Aimp2, Psmb4, Rrp1,
Cyb5a, Rpl7, Sdhaf1, Stx8, Sh3bgrl3, Mrpl48, Gpn1, Ndufs2, Foxg1, Sptssa, Fam50a, Eif3l, S100a1, Psmb6, Smn1, Bscl2, Uap1l1, Glrx3, Dhdds, Smim26, Fam219b, Znhit3, Srsf2, Fam162a, Rpl37rt,
Nudt13, Nsfl1c, Pde6d, Rida, Bud31, Gabarap, Nscme3l, Nol7, Zmat2, Snrnp40, Mrpl13, Ss18l2, Prpf19, Arpc1a, Oaz1, Pdcd6, Cgref1, Magoh, Klhdc9, Lin52, Aktip, Actb, Btf3, Emc6, Mien1,
Psmd8, Ccni, Zfand6, Tusc1, Chmp2a, Mtch2, Ssu72, Sf3b6, Rpl32, Tuba1b, Taf11, Micos13, Tmem14c, Fkbp1a, Sbds, Actg1, Xtbd1, Eef1b2, Eif3h, Itm2b, Rtraf, Fancf, Gins4, Taf15, Mettl5,
Atp6v0e2, Gstm2, Isca2, Rsl24d1, Pbp2, Rpl22, Rpl21, Ell3, Snapc5, Cox5a, Pet100, Rhoa, Plpp1, Cox7b, Ykt6, Clta, Rpl13, Ndufc1, Eif5a, Cfap298, Dpy30, Fbxo6, Rpl17, Gatad1, Nedd8,
Gas5, Mrpl33, Syngr3, Got2, Lsm10, Trappc1, Yrdc, Fus, Timm22, Nbdy, Scp2, Pole4, Phpt1, Coq2, Mrps18c, Fez2, Tmem242, Ndufb3, Fdps, Tubb4b, Dhps, Atp6v1g2, Acat2, Lamp1, Pigx,
Ppa2, Trmt11, Ppp1r11, Pfdn5, Prelid3b, Evl, Acot13, Elof1, Mrpl10, Btbd6, Mtln, Ddost, Adi1, Gtf3c6, Dync1i2, Timm9, Sumo3, Mrpl11, Ubl5, Capns1, Ndufa5, Pdcd2, Uqcrh, Med31, Psme3ip1,
Ndufb5, Cycs, Fam216a, Srp19, Cox6c, Yeats4, Sgce, Ntpcr, Spag7, Pfdn2, Ndufb2, Sec13, Spryd3, Myl12b, Srp14, Cyb5r3, Cfap20, Rps24, Eef1a1, Eif4a1, Hdgf, Mrps23, Selenos, Psmd13, Mpc2,
Saraf, Hagh, Pinx1, Atp6v0d1, Leprot, Spg21, Clpx, Lmo4, Aimp1, Eif3f, Ift22, Banf1, Pdcd5, Ndufaf2, Copz1, Bag1, Nutf2, Rpl39, Tomm7, Wrnip1, Ap2m1, Eif2b1, Txndc15, Papss1, Cwc15,
Npm3, Dut, Dhrs7b, Mrpl30, Mapk3, Enoph1, Coq4, Mrps21, Mettl9, Mrpl42, Eif2s2, Psma7, Thy1, Cib2, Sec11c, Polr1d, Rps11, Stmn1, Coa6, Cstb, Ppp1r2, Psmd4, Oaz2, Ube2l3, Arl8a,
Rtl8a, Grb14, Sra1, Tagln3, Serpine2, Rpl27a, Tomm22, Taf13, Me1, Idh3b, Mrpl49, Oxld1, Mpdu1, Scamp5, Pfdn6, Dnajc9, Fnta, Zcchc17, Dnajb6, Mrps33, Rpl36al, Arpc5l, Myl6, Lamtor3, Derl1,
Bpgm, Upf3a, Cdip1, Polr2g, Tomm5, Fam241b, Ndufa12, Atp1b3, Ndufb4, Kcmf1, Dap3, Sap18, Gde1, Fabp5, Wdr1, Micos10, Auh, Ctxn2, Rps25, Nudt19, Hmgn3, Rer1, Dynll2, Adh5, Adk,
Trappc4, Cpe, Coq10a, Bex1, Eef1g, Bmerb1, Creb3, Morn4, Dpcd, Rps18, Hnrnpa0, Surf1, Fam174a, Tma7, Med28, Clptm1l, Rpl4, Snf8, Rpl23, Hmgn1, Gorasp2, Rpa3, Tmsb4x, Arpc3, Jtb,
Cox7a2l, Ndufa8, Med4, Psmb1, Snrpd2, Mtres1, Sec22a, Kdelr2, Eif3i, Pter, Sod1, Erg28, Pantr1, Idh3g, Terf2ip, Sdhc, Vps25, Irak1bp1, Psmc3, Lysmd2, S100a13, Sem1, Selenof, Setd3, Ptpmt1,
Txndc17, Pgap4, Polr2m, Ubb, Arl2bp, Tuba1a, Kctd2, Trappc3, Capzb, Syp, Ap4s1, Unc50, Pip4p1, Ranbp1, Smndc1, Tceal5, Golga7, Mrpl57, Nsmce4a, Coxfa4, Mrfap1, Rps4x, Chchd1, Babam2, Chchd3,
Orc6, Ndufa3, Jagn1, Gng3, Cfl1, Ywhaz, Commd7, Nabp2, Pdf, Tmem158, Pqbp1, Mrpl20, Chchd2, Dbi, Grpel1, Cebpzos, E2f5, Dnajc8, Rchy1, Ctsb, Erh, Ufc1, Bod1, Mdp1, Acot7,
Atp6v1g1, Pfdn1, Arl3, Trappc2l, Stoml2, Snu13, Gng13, Swi5, Mrpl44, Dleu7, Psmb5, Pfdn4, Mea1, Cep20, Zcrb1, Ldhb, Arl16, Cox5b, Psmc4, Tmem50a, Pacrg, Tbca, Tmem42, Glo1, Snap47,
Gstp1, Pdcl3, Vamp2, Sh3gl3, Nhp2, Prnp, Vma22, Mrpl27, Unc119, Ciao2a, Cnpy2, Snrnp27, Atp6v1f, Psme1, Spop, Yars2, Rcn2, Vti1b, Dgat2, Park7, Hpf1, Ybx1, Hint1, Nfu1, Ndufa1,
Cox6b1, Bloc1s4, Ppp2r1a, Vma12, Bckdhb, Tceal3, Eid2, Esd, Rbm17, Gabarapl1, Cops9, Sqstm1, Cpox, Prdx4, Ndufa6, Coa3, Nme7, Jmjd8, Ndufa10, Nme1, Atp5pb, Ubc, Cdo1, Clp1, Hebp1,
Bex6, Slc35b1, Rps28, Parl, Nop10, Ndufb6, Dynlrb1, Snrpe, Msrb2, Prdx1, Mrpl32, Rnf7, Tsen15, Pomp, Mrps30, Timm10, Ei24, Tspan3, Hspe1-rs1, Bcap31, Txndc12, Gtf2h5, Gnas, Uqcrb, Hsdl1,
Slc25a3, Utp23, Psmb2, Eif1, Mocs2, Sdf2, Lsm6, Chtop, Cisd1, Ptma, Mtfp1, Frg1, Naxe, Ntan1, Eif3d, Ube2r2, Mrpl15, Timm8b, Ankdd1b, Hypk, Cox7a2, Cyb561, Hsbp1, Laptm4b, Tmed2,
Gtf2f2, Gsto1

Gene list: Cortex RNA M22 Module (Darkgreen) PMID26900923
Study: PMID:26900923
